dantrolene-4343
Homo sapiens, Harmonizome dataset CMAP Signatures of Differentially Expressed Genes for Small Molecules

Set type: small molecule perturbation
Association: gene-small molecule associations by differential expression of gene following small molecule perturbation
Measurement: gene expression by microarray

Increased expression (97):
- ADGRA2 (adhesion G protein-coupled receptor A2)
- AGFG2 (ArfGAP with FG repeats 2)
- AKAP6 (A-kinase anchoring protein 6)
- ANGPT1 (angiopoietin 1)
- ANKH (ANKH inorganic pyrophosphate transport regulator)
- APAF1 (apoptotic peptidase activating factor 1)
- ARID4B (AT-rich interaction domain 4B)
- ASPH (aspartate beta-hydroxylase)
- ATP10A (ATPase phospholipid transporting 10A (putative))
- BATF (basic leucine zipper ATF-like transcription factor)
- CD48 (CD48 molecule)
- CDC14B (cell division cycle 14B)
- CLTCL1 (clathrin heavy chain like 1)
- COL7A1 (collagen type VII alpha 1 chain)
- CPEB3 (cytoplasmic polyadenylation element binding protein 3)
- CTSZ (cathepsin Z)
- CYBB (cytochrome b-245 beta chain)
- DCTN1 (dynactin subunit 1)
- DGCR8 (DGCR8 microprocessor complex subunit)
- DMBT1 (deleted in malignant brain tumors 1)
- DNAJB12 (DnaJ heat shock protein family (Hsp40) member B12)
- DNMT3A (DNA methyltransferase 3 alpha)
- DOK2 (docking protein 2)
- DSCAM (DS cell adhesion molecule)
- EDN1 (endothelin 1)
- ENC1 (ectodermal-neural cortex 1)
- ERAP1 (endoplasmic reticulum aminopeptidase 1)
- EZR (ezrin)
- FAM76A (family with sequence similarity 76 member A)
- FLT1 (fms related receptor tyrosine kinase 1)
- FOXN2 (forkhead box N2)
- GAD2 (glutamate decarboxylase 2)
- GNA15 (G protein subunit alpha 15)
- GNL3L (G protein nucleolar 3 like)
- GOLGA8A (golgin A8 family member A)
- GPX3 (glutathione peroxidase 3)
- GTF2A1 (general transcription factor IIA subunit 1)
- H1-3 (H1.3 linker histone, cluster member)
- H1-4 (H1.4 linker histone, cluster member)
- HECW1 (HECT, C2 and WW domain containing E3 ubiquitin protein ligase 1)
- HERC4 (HECT and RLD domain containing E3 ubiquitin protein ligase 4)
- HLA-DPA1 (major histocompatibility complex, class II, DP alpha 1)
- HSP90B1 (heat shock protein 90 beta family member 1)
- ICA1 (islet cell autoantigen 1)
- ICOSLG (inducible T cell costimulator ligand)
- IDS (iduronate 2-sulfatase)
- IGFBP5 (insulin like growth factor binding protein 5)
- INO80D (INO80 complex subunit D)
- INPP5D (inositol polyphosphate-5-phosphatase D)
- JAK3 (Janus kinase 3)
- KIF5C (kinesin family member 5C)
- KIRREL1 (kirre like nephrin family adhesion molecule 1)
- LOC100294391
- MED18 (mediator complex subunit 18)
- MILR1 (mast cell immunoglobulin like receptor 1)
- MINAR1 (membrane integral NOTCH2 associated receptor 1)
- MINDY1 (MINDY lysine 48 deubiquitinase 1)
- MTHFR (methylenetetrahydrofolate reductase)
- N4BP2L1 (NEDD4 binding protein 2 like 1)
- NOVA2 (NOVA alternative splicing regulator 2)
- NPEPPS (aminopeptidase puromycin sensitive)
- NT5M (5',3'-nucleotidase, mitochondrial)
- NUCKS1 (nuclear casein kinase and cyclin dependent kinase substrate 1)
- NUMA1 (nuclear mitotic apparatus protein 1)
- ONECUT2 (one cut homeobox 2)
- PAPPA2 (pappalysin 2)
- PBX1 (PBX homeobox 1)
- PDGFA (platelet derived growth factor subunit A)
- PIK3R1 (phosphoinositide-3-kinase regulatory subunit 1)
- PMS2P3 (PMS1 homolog 2, mismatch repair system component pseudogene 3)
- POU2F3 (POU class 2 homeobox 3)
- PPP3R1 (protein phosphatase 3 regulatory subunit B, alpha)
- PRO2012
- RAB2A (RAB2A, member RAS oncogene family)
- RANBP1 (RAN binding protein 1)
- RASL11B (RAS like family 11 member B)
- RBM26 (RNA binding motif protein 26)
- RPLP2 (ribosomal protein lateral stalk subunit P2)
- SAYSD1 (SAYSVFN motif domain containing 1)
- SCUBE3 (signal peptide, CUB domain and EGF like domain containing 3)
- SF1 (splicing factor 1)
- SMAD5 (SMAD family member 5)
- SMAD6 (SMAD family member 6)
- SRD5A2 (steroid 5 alpha-reductase 2)
- SRSF7 (serine and arginine rich splicing factor 7)
- THRA (thyroid hormone receptor alpha)
- TM6SF1 (transmembrane 6 superfamily member 1)
- UGCG (UDP-glucose ceramide glucosyltransferase)
- WNK1 (WNK lysine deficient protein kinase 1)
- ZC3H11A (zinc finger CCCH-type containing 11A)
- ZIM2 (zinc finger imprinted 2)
- ZMYM2 (zinc finger MYM-type containing 2)
- ZNF235 (zinc finger protein 235)
- ZNF236 (zinc finger protein 236)
- ZNF334 (zinc finger protein 334)
- ZNF639 (zinc finger protein 639)
- ZNF667 (zinc finger protein 667)

Decreased expression (100):
- ABHD17B (abhydrolase domain containing 17B, depalmitoylase)
- ALG12 (ALG12 alpha-1,6-mannosyltransferase)
- APBB1 (amyloid beta precursor protein binding family B member 1)
- APOL6 (apolipoprotein L6)
- ARHGEF38 (Rho guanine nucleotide exchange factor 38)
- ARRB2 (arrestin beta 2)
- ARSA (arylsulfatase A)
- AXIN1 (axin 1)
- BEST2 (bestrophin 2)
- BTF3P12 (basic transcription factor 3 pseudogene 12)
- C1orf54 (chromosome 1 open reading frame 54)
- CA9 (carbonic anhydrase 9)
- CACNA2D2 (calcium voltage-gated channel auxiliary subunit alpha2delta 2)
- CD101 (CD101 molecule)
- CD70 (CD70 molecule)
- CDK3 (cyclin dependent kinase 3)
- CNGB3 (cyclic nucleotide gated channel subunit beta 3)
- CNNM1 (cyclin and CBS domain divalent metal cation transport mediator 1)
- CNOT3 (CCR4-NOT transcription complex subunit 3)
- CYP17A1 (cytochrome P450 family 17 subfamily A member 1)
- EEF1A2 (eukaryotic translation elongation factor 1 alpha 2)
- EHMT1 (euchromatic histone lysine methyltransferase 1)
- EPHA7 (EPH receptor A7)
- EPN1 (epsin 1)
- ERN2 (endoplasmic reticulum to nucleus signaling 2)
- ERO1B (endoplasmic reticulum oxidoreductase 1 beta)
- FBRS (fibrosin)
- FKBP5 (FKBP prolyl isomerase 5)
- FLJ21369
- FLT4 (fms related receptor tyrosine kinase 4)
- FZD10 (frizzled class receptor 10)
- GABRA2 (gamma-aminobutyric acid type A receptor subunit alpha2)
- GAL3ST4 (galactose-3-O-sulfotransferase 4)
- GLB1L (galactosidase beta 1 like)
- GNA13 (G protein subunit alpha 13)
- GTF2I (general transcription factor IIi)
- GUCY1B2 (guanylate cyclase 1 soluble subunit beta 2 (pseudogene))
- H1-0 (H1.0 linker histone)
- HNRNPA3P1 (heterogeneous nuclear ribonucleoprotein A3 pseudogene 1)
- IL2 (interleukin 2)
- INCENP (inner centromere protein)
- KDM5C (lysine demethylase 5C)
- KLHL25 (kelch like family member 25)
- KLHL36 (kelch like family member 36)
- LIMD2 (LIM domain containing 2)
- LRRC15 (leucine rich repeat containing 15)
- LRRK1 (leucine rich repeat kinase 1)
- MBTPS2 (membrane bound transcription factor peptidase, site 2)
- MMRN2 (multimerin 2)
- MUC3B (mucin 3B, cell surface associated)
- MVD (mevalonate diphosphate decarboxylase)
- N4BP2L2-IT2 (N4BPL2 intronic transcript 2)
- OCLN (occludin)
- OGDH (oxoglutarate dehydrogenase)
- OR1D2 (olfactory receptor family 1 subfamily D member 2)
- OSBP2 (oxysterol binding protein 2)
- OSMR (oncostatin M receptor)
- P2RY6 (pyrimidinergic receptor P2Y6)
- PAQR5 (progestin and adipoQ receptor family member 5)
- PCDHA5 (protocadherin alpha 5)
- PDE5A (phosphodiesterase 5A)
- PDE8B (phosphodiesterase 8B)
- PENK (proenkephalin)
- PLA2G1B (phospholipase A2 group IB)
- PLBD1 (phospholipase B domain containing 1)
- PPP1R3C (protein phosphatase 1 regulatory subunit 3C)
- PRELID3A (PRELI domain containing 3A)
- PRSS53 (serine protease 53)
- PTPN14 (protein tyrosine phosphatase non-receptor type 14)
- R3HCC1L (R3H domain and coiled-coil containing 1 like)
- RAPGEFL1 (Rap guanine nucleotide exchange factor like 1)
- RFPL3 (ret finger protein like 3)
- RNF146 (ring finger protein 146)
- S1PR1 (sphingosine-1-phosphate receptor 1)
- SEC14L2 (SEC14 like lipid binding 2)
- SENP7 (SUMO specific peptidase 7)
- SERGEF (secretion regulating guanine nucleotide exchange factor)
- SLC5A2 (solute carrier family 5 member 2)
- SLITRK5 (SLIT and NTRK like family member 5)
- SMPDL3B (sphingomyelin phosphodiesterase acid like 3B)
- SPRR2B (small proline rich protein 2B)
- STRA6 (signaling receptor and transporter of retinol STRA6)
- SULT1B1 (sulfotransferase family 1B member 1)
- TINAGL1 (tubulointerstitial nephritis antigen like 1)
- TINF2 (TERF1 interacting nuclear factor 2)
- TLN1 (talin 1)
- TLR2 (toll like receptor 2)
- TRMT44 (tRNA methyltransferase 44 homolog)
- TRPV4 (transient receptor potential cation channel subfamily V member 4)
- TSC22D4 (TSC22 domain family member 4)
- TSPAN32 (tetraspanin 32)
- TUBA3C (tubulin alpha 3c)
- TUBA4B (tubulin alpha 4b)
- VLDLR (very low density lipoprotein receptor)
- ZFHX3 (zinc finger homeobox 3)
- ZNF155 (zinc finger protein 155)
- ZNF711 (ZFX family zinc finger ZNF711)
- ZNF749 (zinc finger protein 749)
- ZNF862 (zinc finger protein 862)
- ZXDB (zinc finger X-linked duplicated B)
